# BRD-K81814927

Organism: Homo sapiens
Source: Harmonizome dataset LINCS L1000 CMAP Chemical Perturbation Consensus Signatures
Set type: small molecule perturbation
Association: gene-small molecule associations by differential expression of gene following small molecule perturbation
Measurement: gene expression by L1000 assay

Increased expression (3):
- ARPP19 (cAMP regulated phosphoprotein 19)
- GLUD1 (glutamate dehydrogenase 1)
- HSD17B4 (hydroxysteroid 17-beta dehydrogenase 4)

Decreased expression (39):
SUV39H1, TBP, CDC25A, TTC4, EIF4ENIF1, SLC6A2, BRPF1, MTHFSD, ZNF202, OBI1, TMEM11, NGDN, TAF4, BAZ1A, GEMIN4, ALKBH1, CDK7, TIPARP, ZNF282, ZNF212, WEE1, NUP62, CDC20, ZCCHC2, RNF111,
ARID4B, MPHOSPH10, JMJD6, RPP38, CSTF1, TOE1, PATZ1, PELO, ADNP, FEM1B, MAPK7, NPAT, DYRK1A, MRM3
